Organism: Homo sapiens
Source: Enrichr library RummaGEO DrugPerturbations 2025
Set type: genes differentially expressed after treatment with a drug or compound
Resource: https://rummageo.com/

Up-regulated or higher (170):
ELOVL4, LCMT2, DPYSL5, CD59, GPN1, UNG, SAGE1, CBX2, ZFP36L2, CDH15, NFASC, PLEKHF1, MACC1, PPP3CA, TFAP2C, SYTL3, MLH1, OTULINL, METTL16, WNT10A, ZDHHC9, ATP2A2, RPS6KA1, RIBC2, PDGFA,
MAOA, TSC22D2, GPR137B, RAB40C, SORD, HDGFL2, MARVELD3, NDRG1, UBQLN1, ZNF518B, GGCX, SPTY2D1, PRKCD, PNRC1, S100A7, NLRP2B, SPC24, AHR, A1BG, MFN2, FOXK1, KRT17, OST4, MAB21L1, HNRNPA0,
GJA1, ARHGAP11A, BABAM2, NLRP7, B4GALNT3, WIPI2, ZNF324, KIF1B, KCTD11, SNX17, SPPL3, SPART, MCM6, PARK7, STK26, MAGEA6, KLF5, RNF26, DDI2, SH3BP5, SCAMP4, MARCHF6, UGT8, S100A11, ZNF584,
CTNNB1, WNT7B, MAGED4, HTR2C, RBSN, DNM1, CCNI, GAPVD1, TLE1, OR8G5, MXI1, PABPC1, WWP2, TRIM44, KDF1, FBN3, MED30, POMT2, RFT1, HOXC10, RYR1, PTGFRN, TALDO1, CTAG1A, GPNMB,
MPV17, KPNA6, MKRN3, HOXD4, CHRAC1, GALNT3, STT3B, DPPA2, PAFAH1B1, HOOK1, TNNT3, GTF3C4, CHTF8, DARS2, PTGES, MSH6, RHOV, EGLN3, USP32, NPEPPS, MYO1B, XAGE1A, KDM2B, METAP1, UCHL1,
ENTPD2, LDOC1, MXRA7, PTGS2, MAGEA3, NATD1, UPK3BL1, NRBP1, BAHD1, PJA1, RNF44, TOX4, TRIM16, DHRS7, CAPRIN1, ITGA6, ZBED4, NUP155, LSR, MAPRE3, ETS2, RXRB, HNRNPM, RANBP9, FSD1,
CHST14, ZFHX4, SNX12, TSLIG3B, AKR1C2, PTHLH, STK11IP, ATRAID, PDPN, SLC1A6, LFNG, TLL1, FOSL2, HS6ST2, TMPRSS11E, INPP5A, TFR2, EAF1, SPINT1, MEMO1

Down-regulated or lower (1224):
ANKRD1, FMC1-LUC7L2, COX8A, IRF7, GPAT3, CNIH3, GALNT11, IL1B, DMTF1, TDP1, DOCK9, PCGF3, CMTM3, HOXC4, TMEM216, PARP3, SUSD2, DTX3, ZCCHC24, NBPF8, RNF14, IRAK2, HSD3B7, SLC25A28, GSTK1,
HSD17B4, SCO2, SLC5A4, CALM1, TMED4, ADO, ZC3H8, FUZ, SH3BP2, GVQW3, SLCO1B3, ABHD16A, GALNT10, KCNG1, SSBP2, ZNHIT3, OGT, BATF2, PSMB10, ADI1, UROD, PIK3R3, PRICKLE1, CAPN5, CCDC106,
C11orf21, UAP1, CREB3L3, UBE2F, LARP6, MRPL32, CYSTM1, ZNF93, GPR82, POLR3D, GBP4, FGFR1, TXNDC11, ZNF347, BIK, INTS6L, PRAME, GALNT9, DSCAML1, HCCS, BET1L, TAGLN, MMP12, GOLGA8B, TOMM34,
SMPX, SMAD6, CPVL, RASGRP3, SHFL, AP1S2, SPIN3, SUCLG1, MCFD2, NMNAT2, RPSA2, MYH16, NUDT17, CGB3, NT5C, TBCEL, IRAK3, SLC20A1, LPIN1, IFIT2, IFITM2, PSMB8, UQCRFS1, AASS, DNAJB6,
MRGBP, FMOD, RBM5, LTB4R2, RP9, RASSF8, ASPH, UQCC1, SLPI, DCBLD2, IFRD1, EMILIN2, VPS35L, MRPL16, ZFP91, PDE1C, GSTT2B, ZDHHC2, SENP1, CCND2, DNAH14, TCEAL8, STRADB, MTX3, MYL9,
PRSS21, GPR68, PADI1, ZNF415, RAPGEF3, ETHE1, NOTCH2NLR, WAC, ZNF587, CDC42EP4, NEDD4, SMOX, MYH15, ITPRID2, GHDC, ZNF785, ARL4C, ESR2, NECTIN3, NGEF, AQP2, SLC16A6, SDC2, RHOJ, DEFB103A,
ICA1, TRAPPC2L, DUSP4, FBXO6, SPRY4, PFDN5, PARP9, TSPAN9, ZFP30, KISS1, SPRY1, CCNP, PRORP, ANTXR2, ADGRA2, KLC1, NR1H3, CCDC190, TNFSF9, SPATA20, DYNC2I1, NGDN, GFPT2, LSM1, COL9A3,
SPRY2, ARV1, KRT18, FASTKD2, SLC43A3, FAM131A, GDAP1L1, ATOX1, SH3RF3, ARID4A, MACF1, ZNF22, ABCA1, DPYD, PREX1, ATP11C, NECAP1, AFF3, ZBTB47, CD82, MTR, SERPINB1, COX17, PBX2, CD274,
PHF5A, CLEC20A, DDX5, FNBP4, MMP24, ATP6V1F, SERPINB9, AKT3, SLC38A2, RPS27L, CALB2, AXL, PIPOX, ATF4, S100P, PDIA5, NDUFB3, HLA-DPA1, RPS19, BTN2A1, PABPC1L, RWDD2B, TBCB, WSB1, ANXA5,
TBC1D4, S100A6, SUGP2, TEFM, FKBP1A, PIK3CG, FLOT1, PNN, MALL, LIFR, MMP2, RGS7, ADAM8, PPP2CB, FGFR1OP2, CAPN2, TMEM223, PPP1R9A, CCNG1, TNFRSF10A, SF3B6, S1PR3, ABCD4, ARHGAP31, IL1A,
RPL19, ZNF300, SHC3, SLC35B2, ACOT4, NDUFB1, FAM177A1, PHACTR3, CNOT7, SMARCD3, DDIT4, KCNE3, CRISPLD2, ARL2, PLAU, CASD1, RPAP3, CPNE8, MLPH, C16orf95, LBR, CEMIP, LIF, CPNE7, NES,
NAP1L4, MX1, NEK9, CACNA2D1, ISG15, STS, SLC35G2, ARGLU1, DPY19L2, MCTP1, PPP1R3F, CLIC1, DENND5B, RSRP1, GOLM1, GLRB, FABP3, CTSL, FBXO7, SYNDIG1, HABP4, CERS6, SRPX2, TM4SF1, UBFD1,
STRA6, SAA2-SAA4, TCN1, GGT5, CMKLR1, PBLD, HEATR5A, TOR1A, FBXO43, LYZ, RORA, DUSP10, ABL2, PDLIM2, CDCA2, FBXW10B, HERC6, APOL3, PSME2, ACAD11, TOX2, CFB, IFI27L2, CIITA, FAM89B,
TIMCC, PEAR1, BDNF, IFI44L, CHKA, RHEB, ATP5F1E, ANXA6, WWC2, PPARGC1A, SCAMP5, ATOH8, VTN, ZNF714, OSTM1, ZNF267, PSPH, TRIM5, MYEOV, RANBP6, LIMD2, TRAK2, ITGA2, SAMD9L, LARP1,
LY6K, SBDS, CARD19, C14orf132, GSTO2, C6orf47, LOXL2, TXNDC15, CSF1, STC1, BIRC3, MYRF, WIPF1, VIM, ARHGAP24, MARCHF4, ZNF749, MXRA8, CIB1, FKBP11, CD180, NFATC2IP, FSD2, SCGB3A2, RGS5,
MAP3K5, ASS1, IL12B, CDH11, SLC45A3, SUSD5, DRD2, SCML1, SPON1, RPL26L1, PARP14, GNG11, VAMP5, CPED1, HACD3, GLRX2, TPM2, ACOT9, SPARC, TSPAN3, TNS2, NDUFA3, C6orf141, AMN1, CRABP2,
PIP4K2B, BMPER, SULF2, IFI27, IGFBP6, TGDS, JKAMP, TMSB10, PTPDC1, SH3TC2, DDIT3, SRSF5, SLFN5, CORO1A, PRKAG2, RIC8A, C12orf57, KCTD9, ANP32A, RGS2, B3GALNT1, CALU, IGSF9B, COCH, MVP,
CXCL10, BST2, PSCA, VIPR1, SAA2, P4HTM, TCN2, VPS37A, CEACAM1, ST3GAL5, RCN1, RYR2, ZNF621, BET1, IFI44, KMT5A, TAF1D, ARHGAP18, RASGRF1, HYAL2, LAMA4, FAM32A, VCAN, LRRC37B, NCEH1,
LSM8, CHSY3, ARHGAP26, ALDH1L1, RASL10B, RBM39, USP18, LEPROTL1, PEG10, ATXN7, ARRB1, TXLNG, SOX5, SMYD3, PCF11, STK25, SNORC, SERPINA5, DCTN5, CD63, HTR1D, NEMP1, PID1, EML1, SLC17A9,
NOM1, STEAP1, NTSR1, PDCD5, IRGQ, RNF145, MSRB3, GGNBP2, EEF1B2, LOXL1, TTL, LYPD1, LRRN1, NFKBIZ, TPM4, GOLGA8A, PLEKHB1, CLEC1B, PTPRH, TFPT, IGFBP4, PSME1, PRR3, SPDL1, PSMB9,
PDE4D, ARHGEF37, STAU1, ADAM19, ERV3-1, PSIP1, PROB1, MGP, STAMBPL1, TGFBI, MAP1B, CCDC71L, FMNL3, GPCPD1, CYP20A1, MFF, GSPT2, DDX1, C6orf15, MOK, GLDN, PLA2R1, NRSN2, CDH5, MARK3,
ZSCAN30, PTCD3, TMEM208, GOLT1B, ENTPD4, DPF3, CDK7, KCTD14, SNAPC3, ZNF550, ATG101, JAK2, EMP3, TRHDE, PTTG1IP, DPY19L3, DTX3L, TUBE1, ZNF790, IL1R1, ZNF862, ADAMTS2, GPSM3, EDA2R, TTC7B,
SIGIRR, HLA-DRB3, HKDC1, REPIN1, ARHGAP20, MMP28, RBP4, PPP2R5B, ITGBL1, RNASE7, EIF5, PLCD3, CAMK2D, ZBTB18, KCNN4, RWDD1, ARIH2, NCAPG, ITGB2, PIP4K2A, TSLIG1, DAPK1, CDKN3, G0S2, AGAP4,
IFIT3, VEGFA, NBPF12, SETD3, CCDC9B, COX7B, TP53I3, RPN2, ASB9, ABI2, GPR132, TRIM36, DCLK1, DPY19L1, CD99L2, RAB24, ICAM2, ERRFI1, DUSP6, KRT81, CCDC69, NSMCE4A, MYO19, DLC1, STMN3,
SIRAL1, INTS10, IGFBP5, IFT25, SELL, BEST1, TLCD5, ACOX2, SEC14L2, MYBL1, CLN5, SEC61G, GAB2, SYT12, TLR4, BORA, ADH1C, PCK2, PIKFYVE, FCGRT, TCF19, IDS, SERPINI1, SNRPN, POLR2G,
MRPS6, SLC38A6, NRG1, NDUFA6, HLA-DRA, MRPL13, CXCL5, ZC3H7A, ATP5MJ, PTGIS, ERI1, GPAT4, NELFE, LMBR1L, TRIM52, ATL1, CWC15, ZMAT3, GNRH1, ALDH1L2, DEGS1, MYO5C, HLA-E, VCL, MUSK,
CXCL11, TMEM126B, RAB18, TGFA, CTSZ, PHLDA1, HPCAL1, SYNM, IFITM3, IFNL1, MRC2, WASHC2A, CACNA2D4, FBXO27, MGLL, CYTH2, RRAGB, NFKBIL1, CXCL1, IRF9, STK17A, MATN3, PODXL, ABCB6, YME1L1,
PRTFDC1, CYSRT1, RNASEH1, SERPINE2, ATP6V1D, MBOAT2, HSD17B12, PLAAT4, TGFBR2, GDF15, TUBG2, TRAF5, ACE, KIF6, NT5E, PNMA2, PTPRN2, OSGEP, FANCG, HSD11B1, ECSCR, CADM4, KLHL42, ZNF117, STYXL1,
IFITM1, EREG, TTC9C, ZBED11, TNFSF13B, GORAB, LRR1, ZNF529, MYLK, SLIT2, ZNF417, KRCC1, DDX39B, GABPB2, GDAP1, NRP1, ATP5MC2, CD40, PIK3AP1, TMEM128, MAT2A, AKR1B1, MLLT10, ZNF514, SUN3,
CEP170, CDYL2, PDHA1, FAM219B, CA2, CRIP2, IPO5, MICA, AVL9, ALDH3A1, PLK2, CCDC88C, ASIC2, SYT15B, TM7SF3, LGALS3, CD4, SEMA3A, METTL17, ZNF789, MOCS2, NT5C3A, TREX1, PRKD2, EIF3M,
ZEB2, SMC6, VTI1B, STXBP6, PLSCR1, WDR35, INSYN2B, ABCA3, ZNF776, HIC1, GNE, RBP1, MDP1, OAS2, KRT8, HLA-A, ARSD, GPNMB, BCAR3, PNISR, CNTLN, ZNF239, SCN2A, ATG12, TOP1,
EVI2A, DDX17, PFKM, TEX36, DDX60, IRF1, ANO1, WARS1, NEDD8, MALT1, ENTREP2, RIGI, A1CF, FGF13, PDE6D, PLLP, FBN1, NKX6-3, SLC25A37, ULBP1, FYN, RPL37A, CLK4, GPX7, ZNF431,
SLC25A4, TRABD2A, A2M, SERPINA3, DHX58, RCAN1, THBD, SSR3, PCID2, ACER3, KCTD6, PARVG, AP3M2, PRSS51, IFI27L1, STING1, LTB, LCN2, DEPP1, DPP4, MOCS1, ZNF32, ATP5MF, FGF18, DRAXIN,
IFI6, STX3, KRR1, SLC16A5, TENM3, IFIT5, FLYWCH2, TMEM39A, RGPD2, DNAJA3, SNCAIP, FERMT2, GNL3, PSPC1, KAT2B, LETM2, ERAP2, ZNF501, CMPK2, SLC25A29, IGF2, PSMA3, CYP27C1, ARHGAP9, ARHGAP30,
SELENOS, WSCD2, ZNF585A, ZNF283, TEX22, ZMYND8, NHLRC3, PLPP5, ATG16L1, ATP6V1B2, ZNF506, CIBAR1, SMIM3, TSPYL4, LGALS9C, SLC30A1, STAT1, BMP4, DHRS2, SEC14L3, DENND2A, ICAM1, CIMAP1B, ANO6, BTG3,
IFT27, FOXS1, MFAP5, PRPF40B, RNF166, FOXRED1, HJURP, ITGA1, CYB5R2, OCIAD2, ALKBH3, NAPRT, AP3B2, MYADM, DYNLT2B, FUT8, FZD4, LACTB, CCPG1, GLIPR1, LYRM1, C1orf216, ING5, TMTC1, PLBD1,
ARPC2, STK4, PRELID3B, PPP1R3E, CARD16, EIF6, RAB37, RXYLT1, SARM1, CALD1, LUM, AURKA, SLC9A7, DOC2B, GBA2, TRIM14, MRNIP, ALS2, LOX, PTRH2, AP2M1, DAB2IP, ATAD5, FADS2, S100A4,
NEK4, SH2B3, TENM4, TAMALIN, ZNF354C, HLA-B, CAVIN2, UGGT2, CCDC112, PCDHGA10, ZNF75D, CALB1, GTF2IRD1, COL6A3, HLA-DQB2, TP53I11, LRRC75A, CLIC5, SPDYE16, SNX25, SECISBP2L, EOLA2, ZSCAN12, ZC4H2, LY6E,
RFLNA, KLF6, ZNF211, TRIM21, NUDT6, ZNF419, MT1E, LPAR1, CSRNP2, PAXBP1, SCN1B, CARD8, PMAIP1, PLPP4, HOXB2, CZIB, DDAH2, SNED1, PLAUR, KHDRBS3, ENPP4, CEP135, LOXL4, RPL36, PARP6,
NAPG, AHRR, SLC15A1, CFLAR, ZNF83, PCDHGA5, FUT4, PCBD2, MOGAT2, ANKRD10, TP53RK, DDX60L, DMRTA1, SGCB, TYW5, SH3KBP1, KHDC4, EVA1B, NBPF10, ARPIN-AP3S2, WNT16, RNF181, KLHL3, DOCK4, GRAMD1B,
EPHX1, ZNF428, HGSNAT, EZH2, HS3ST1, CARMIL2, TOGARAM2, CAPRIN2, UPK3B, RNF144A, LAPTM5, SSR2, UHRF2, FAM167A, ZNF839, NPC2, PRAF2, PHLPP2, CAPNS1, PRDM8, FKBP10, UGGT1, CSRP1, CALHM2, SLTM,
RNF215, NPR2, RGL4, ETV5, DAAM2, EMP1, CWC25, DNAH2, IGDCC4, SERPINH1, MRPL35, B4GALT5, RPL41, DPYSL3, EVA1A, PPM1F, LMO7, MAP4K4, PPP2R2A, OAS1, ESYT2, NDUFAB1, RIMKLB, HSD17B11, CSTB,
RNF207, TRIM40, LXN, NDP, ANK2, ASNS, CREBZF, RASSF1, RPS7, IFIH1, DIS3, SCEL, DNMBP, SMURF2, HDX, KANSL2, GBP1, METTL3, RASSF4, TP53, WASHC2C, SNAPC1, SLC38A1, IGFBP1, ATP6V0E2,
ZNF302, NNMT, COQ9, SLC25A27, GRB10, HIRIP3, ST6GALNAC3, ANXA3, UQCC5, RDH11, UBE3C, KIF21A, PARD3B, NQO1, XAF1, PRNP, TTC14, TCIM, DHRS4L2, AREL1, AHI1, ARSG, PAQR5, TMEM163, BPI,
SATB2, REV1, DDX24, CXXC1, TNFRSF10B, SELENOP, CRAT, APOBEC3G, PTX3, KRABD5, ACSL5, RSU1, ENC1, VSIG2, RTP4, CNRIP1, AP1G2, ACOT1, ADPGK, VMP1, CCNL1, VLDLR, CFH, KCNMB4, PIWIL1,
HMGCS2, ZBTB46, IAH1, TCFL5, SLIRP, FSD1L, NRP2, TRIB2, PPP1R16B, MYL6, PPT2, SLC2A10, RASSF3, B3GALT5, PBX4, CLCF1, HACD1, SDCBP, HYI, KRT80, PDCD1LG2, IDH2, RTL8B, TEX30, STK38L,
MOSPD1, GTF2E2, MERTK, JAM3, FLII, MRAS, NHS, UQCR10, MDK, COLEC11, FBP1, GORASP2, LGALS1, ZNF354A, GABRE, LTO1, UBA5, HIF1A, PARP4, STEAP2, LUC7L3, MYL12A, CARS1, SLC39A14, CRACDL,
CPE, MICU3, BCL2L1, NASP, SRGAP2C, NPFF, COPZ2, PNMA1, TIMM23B, RPL22L1, NAA10, MX2, CNPY2, IFIT1, RBM3, NME3, CCNL2, OASL, HCLS1, PRPF39, AGAP9, LGALS9, UPP1, PTPRJ, PRKAR2B,
FTL, FBXW8, LSAMP, AKT1, PARP12, HLA-C, EPHA3, VAMP1, SAMHD1, CHCHD2, STX16, SOD1, SMAGP, ARL10, CCN3, ATP5ME, HOXB3, IFI35, CD74, SPNS1, IQSEC3, VRK3, ISCA2, RAI1

Gene list: GSE202434,GSE202438 10 V 0 TALAZOPARIB HUMAN
Study: GSE202434, GSE202438
